BRD-K47764688_-666_HEPG2_6.0_h_10.0_um
Homo sapiens, Harmonizome dataset LINCS L1000 CMAP Signatures of Differentially Expressed Genes for Small Molecules

Set type: small molecule perturbation
Association: gene-small molecule associations by differential expression of gene following small molecule perturbation
Measurement: gene expression by L1000 assay

Increased expression (55):
- 1060P11.3
- ABCC4 (ATP binding cassette subfamily C member 4 (PEL blood group))
- ABCG1 (ATP binding cassette subfamily G member 1)
- AMIGO2 (adhesion molecule with Ig like domain 2)
- ANO1 (anoctamin 1)
- BLTP1 (bridge-like lipid transfer protein family member 1)
- CA12 (carbonic anhydrase 12)
- CCND2 (cyclin D2)
- CDH1 (cadherin 1)
- CELF2 (CUGBP Elav-like family member 2)
- CMAHP (cytidine monophospho-N-acetylneuraminic acid hydroxylase, pseudogene)
- COL15A1 (collagen type XV alpha 1 chain)
- COL1A1 (collagen type I alpha 1 chain)
- COL5A2 (collagen type V alpha 2 chain)
- DEPTOR (DEP domain containing MTOR interacting protein)
- EGFL6 (EGF like domain multiple 6)
- EGR2 (early growth response 2)
- EGR3 (early growth response 3)
- EMP1 (epithelial membrane protein 1)
- GBP1 (guanylate binding protein 1)
- GOLGA4 (golgin A4)
- HMGB3 (high mobility group box 3)
- HOPX (HOP homeobox)
- IL1R1 (interleukin 1 receptor type 1)
- IL2RG (interleukin 2 receptor subunit gamma)
- ITK (IL2 inducible T cell kinase)
- ITM2A (integral membrane protein 2A)
- KLK8 (kallikrein related peptidase 8)
- MATN2 (matrilin 2)
- MGLL (monoglyceride lipase)
- MXRA5 (matrix remodeling associated 5)
- MYLK (myosin light chain kinase)
- NID2 (nidogen 2)
- NOTCH2NLA (notch 2 N-terminal like A)
- NR4A2 (nuclear receptor subfamily 4 group A member 2)
- PCP4 (Purkinje cell protein 4)
- PDCD4 (programmed cell death 4)
- PLAGL1 (PLAG1 like zinc finger 1)
- PLCB4 (phospholipase C beta 4)
- POSTN (periostin)
- PRAME (PRAME nuclear receptor transcriptional regulator)
- RALB (RAS like proto-oncogene B)
- SERINC5 (serine incorporator 5)
- SERPINB3 (serpin family B member 3)
- TBC1D4 (TBC1 domain family member 4)
- TCIM (transcriptional and immune response regulator)
- TDO2 (tryptophan 2,3-dioxygenase)
- TFF3 (trefoil factor 3)
- TGIF1 (TGFB induced factor homeobox 1)
- TMEM131 (transmembrane protein 131)
- TNC (tenascin C)
- TTC3 (tetratricopeptide repeat domain 3)
- TXN (thioredoxin)
- UBE2A (ubiquitin conjugating enzyme E2 A)
- UCHL1 (ubiquitin C-terminal hydrolase L1)

Decreased expression (33):
- BAX (BCL2 associated X, apoptosis regulator)
- BCL6 (BCL6 transcription repressor)
- BSG (basigin (Ok blood group))
- CFB (complement factor B)
- CRELD2 (CRELD disulfide isomerase 2)
- CRK (CRK proto-oncogene, adaptor protein)
- DEPP1 (DEPP autophagy regulator 1)
- EEF1A2 (eukaryotic translation elongation factor 1 alpha 2)
- ENPP2 (ectonucleotide pyrophosphatase/phosphodiesterase 2)
- EXT1 (exostosin glycosyltransferase 1)
- FABP4 (fatty acid binding protein 4)
- FASN (fatty acid synthase)
- FHL1 (four and a half LIM domains 1)
- HGS (hepatocyte growth factor-regulated tyrosine kinase substrate)
- PAFAH1B3 (platelet activating factor acetylhydrolase 1b catalytic subunit 3)
- PEBP1 (phosphatidylethanolamine binding protein 1)
- POLR2I (RNA polymerase II subunit I)
- PRDX2 (peroxiredoxin 2)
- PROM1 (prominin 1)
- PSPH (phosphoserine phosphatase)
- RHOB (ras homolog family member B)
- RPL37A (ribosomal protein L37a)
- RSL1D1 (ribosomal L1 domain containing 1)
- SDC1 (syndecan 1)
- SHB (SH2 domain containing adaptor protein B)
- SLC25A13 (solute carrier family 25 member 13)
- SLC5A6 (solute carrier family 5 member 6)
- SOX9 (SRY-box transcription factor 9)
- SPR (sepiapterin reductase)
- STXBP2 (syntaxin binding protein 2)
- TEAD4 (TEA domain transcription factor 4)
- TM4SF1 (transmembrane 4 L six family member 1)
- ZFP36L2 (ZFP36 like 2 zinc finger CCCH-type)
